# Oscillations Attenuate Amyloid Trigger GSE77471 1

Organism: Mus musculus
Source: Enrichr library RNAseq Automatic GEO Signatures Mouse
Set type: genes differentially expressed between conditions of a GEO RNA-seq study

Up-regulated or higher (250):
Cers1, C2cd2l, Rps18, Tmem258, Celf3, Tpst2, Gm29216, Bmyc, Phc2, Parvg, Tnxb, Rpl15-ps3, Rara, Cst3, Pcdhga1, Rogdi, Lrfn1, Epn1, RP24-84J11.1, Erf, Ttyh3, Lingo3, Rpl41, Rpl32, Igsf8,
Rnf166, Tob2, Rin1, Dbh, Gm3488, Cyp2d22, Arf5, Atf5, Zfp771, Unc5a, Tmem151a, Mrtfa, Rps7, Gba2, Taf1c, Actr3b, Ltbp4, Rabac1, Sidt2, Grina, Ppp1r1a, Usp50, Smad3, Slc22a17, Atp5mg,
Arhgdia, Abhd17a, Sh3bgrl3, Adck5, Cracdl, Arhgap39, Pip5k1a, Tmem222, H2-Q6, Rab3d, Limd2, Mt3, 2510039O18Rik, C1ql2, Porcn, Zdhhc4, Rab40c, Hunk, Fam53b, Akr7a5, Eng, R3hdm4, Ubac2, Ncdn, Srf,
Map1s, Pigt, Emx1, Gal3st3, Marchf9, AW822252, Sf3b5, Slc41a1, Nudt16l1, Adra2c, Gpr25, Yipf3, Gnb2, Daglb, Hipk4, Tmem219, Rasl10b, Unc45a, Drd1, Pcsk1n, Akt1s1, Rpl17-ps9, Pkd1, Ptms, Med25,
Mrpl41, Ndufa11, Zfp574, Emc10, Slc38a5, Tmem259, Lcat, Igfbpl1, Tysnd1, Fbxo31, Palm, Fastk, Sbf1, Ablim3, Rpl18a, Slc7a5, Msrb1, Pdlim7, Pappa2, Nme2, mt-Co2, Cebpd, Nrgn, Gfra4, Dtx3,
Uqcrq, Mapkapk5, Dad1, Coro1c, Spns1, Gm29808, Pfn1, Rps2, Ddit4, Hbb-bs, Rasl10a, Nphs1, Ramp1, Rhbdl1, Slc29a4, Gm13453, Igfbp4, Rbm42, Sun1, Rps9, Rbm3, Csdc2, Rhob, Mxd4, Kdm4b,
Rab40b, Net1, mt-Co1, Gm15725, Fbxo41, Selenom, Gng7, Abhd2, Pld3, Ca11, Arrdc4, Syt5, Hopx, Gm14569, Gpr37l1, Plppr2, Mif, Marcksl1, Stard8, Dpm2, Bcan, Maml1, Sgsm2, Agfg2, Prr7,
Nr1d1, B4galnt3, Pkig, Gldc, Noc4l, Rpl10a, H2-DMa, Strn4, Kcnh3, Espl1, Uba52, Aldoc, Chrd, Actl6b, Dusp4, Junb, Raver1, Hba-a2, Bax, Scand1, Zxda, Tfcp2l1, Fbrsl1, Gm15470, Tspan7,
Fam131a, Atp6v1f, Cystm1, Actb, Kcnj4, Tmem198, Kcnc4, Pitpnm2, Ctxn1, Ptpn18, Selenbp1, Ly6h, Icam5, Dohh, Cxcl12, Smim3, Uqcr11, Rps16, Psmb5, Sult2b1, Fam107a, C1qtnf4, Rprml, Hmgn2-ps, Bbln,
Gstm1, Med27, Smdt1, Tamalin, Sys1, Lrfn3, Slc12a9, Lypla2, Ajm1, Sh3gl1, Lmtk3, Cebpb, Spsb1, Cotl1, Fbxl6, Ssbp4, Fau, Dbp, Celsr3, Card10, Grik5, Plekhg5, Mbd6, Sh3glb2, Chpf

Down-regulated or lower (250):
Scube3, Dnah12, Gm17131, Cbln2, Necab3, Cfap43, Scn1a, Ro60, Wls, Irx3, Hydin, Wif1, Slc17a6, Ap2m1-ps, Kcnn3, Nrsn2, Resp18, Fam241a, Ppp1r26, Tafa4, Syt9, Sacm1l, Zic3, Piezo2, Ccdc180,
Bpnt2, Ptpn14, Camk2d, Bmp7, Fam216b, AF529169, Ttc21a, St8sia2, Erich3, Adamts9, Vat1l, Gng14, Ccdc146, Kcnma1, Zfp474, Dnah10, Necab2, Dzip3, Dynlrb2, Kcna2, Pou6f2, Gdpd5, Tcf7l2, Elavl4, Maoa,
Mphosph8, Impact, Cfap65, Pbx3, Dzank1, Dpp10, Rgs4, Tac2, Fam149a, Emb, Cracd, Gm10182, Me1, Fgf10, Mab21l1, Me2, Zic1, Mlf1, Zic4, Fhod3, Cntnap4, Gmps, Gprasp2, Amotl1, Cdh26,
Tmem130, Cdhr3, Foxp2, Cpne9, Irx5, Trim36, Mgat4c, Npr1, Ccdc141, Upf3b, Ctnna3, Pcdh11x, Gng8, Hsp90b1, Dnah3, Shroom3, Rsph4a, Lhx9, Pld5, Fmnl2, Calb2, Kcng4, Ppp1r36, Rap1gap, Pla2r1,
Hcn4, Ttc29, Sncg, Pcdh7, Ngb, Sh3bgrl2, Dmkn, Cfap221, Syt6, Dpysl2, Epha8, Fads2b, Zdbf2, Ankfn1, Syt4, Baiap3, Hsp90aa1, Gpr139, Tyrp1, Ptges3-ps, Cfap161, Scn9a, Lrrc55, Tmem163, Lrrtm2,
Gprasp1, Cfap70, Galnt13, Otx2, Tex9, Mme, Gdf11, Dennd11, Dnai3, Ccdc162, Insyn2b, Armcx1, Cfap91, Dnah6, Eif5a2, Adcyap1, Ranbp3l, Cfap54, Dnah5, Rspo2, Plxnc1, Cfap206, Ror2, Lrrc74b, Fbxo3,
Hnrnpa2b1, Zic2, Tmem212, Armh4, Dnai4, Zcchc12, Vwa5b1, Ptprq, Ube2q2, Foxj1, Cimip5, Uhmk1, Ccdc170, Cnmd, Fndc9, Msi2, Avil, Arhgap24, Agt, Ca10, Hsph1, Mycbpap, Kitl, Togaram2, Dnah11,
Plcb4, Gucy1a1, Kctd8, Lpgat1, Tlcd4, Cimap3, Rps6ka3, Wfikkn2, Cdhr4, Olfm3, Akap9, Gpr153, Gm12693, Irx1, Hhip, Pgap1, Rtl5, Deptor, Cacna2d2, Nefh, Plcxd2, Eno4, Peg3, Megf11, Gria4,
Zic5, Strbp, Grin3a, Vangl1, Dnah7a, Sms-ps, Nhlh2, Drc3, Rgs22, Cited2, Hspa4l, Cubn, Gm14387, Lrrc9, AW551984, Tbc1d32, Calml4, Gm8355, Usp29, Cdr1, Rit2, Cfap57, Ubxn10, Abtb3, Hdc,
Gpr4, Cftr, Adgb, Clec18a, Gfra1, Ppp1r2-ps4, Rbms3, Ccdc81, Tnc, Musk, Trim66, Vav3, Vav2, Gm15542, Hs6st2, Fign, Pierce1, Stk39, Rsph1, Nwd2, Tmtc2, Grb10, Spata18, Slc38a1, Ccdc40

Study: GSE77471
